Organism: Homo sapiens
Source: Harmonizome dataset LINCS L1000 CMAP Chemical Perturbation Consensus Signatures
Set type: small molecule perturbation
Association: gene-small molecule associations by differential expression of gene following small molecule perturbation
Measurement: gene expression by L1000 assay

Increased expression (271):
SYPL1, TMCO1, MEA1, MROH7, DDX25, FAM30A, TXNRD1, SLC9A7, NUDT21, CNPY3, CLDN14, ARHGAP22, EFCAB14, TBX6, TRO, DIRAS3, GATA4, DARS2, GCGR, PCYOX1L, ARPC5, NAP1L1, ASCC3, CAND1, TNFSF4,
CSDE1, ADD3, POLR3D, CLK3, SLFN12, CDH2, GRAP2, HOXD10, MYH3, GP2, PIGK, GABRA3, RAP1A, DCBLD2, CHRNA4, POPDC3, RRAS2, HCN2, NVL, ITGAX, ZFAND3, NHS, GPR183, PVR, TBC1D22B,
CPNE3, SNHG32, ADRB1, SOX14, DCLRE1B, ANXA6, CREB3L1, SERPINE1, PRSS12, OR7C1, RECK, SCML2, CLEC2B, CTSD, NME8, ARSJ, BACE1, MYH8, CLIC4, UNC13A, RNASEH2A, ERCC8, CDKAL1, ZNF155, SLC35A5,
TM9SF4, SNX19, MRPS18A, PSMC4, MINDY3, DDX50, PEX6, TACR1, LXN, RAB21, KIFBP, MED20, GNG5, EXOC2, TSLIG3A, GPR68, AGL, HEATR6, NIPAL3, ATP1A1, WDR91, ECI2, GLDC, TWSG1, PPFIBP1,
FLT3LG, MAPK8IP1, POLR3F, GATC, ZXDB, GBE1, APAF1, LYRM4, RASA3, PECR, CREBL2, NTAQ1, TEX13A, FCER2, TENM4, RIMBP2, NABP1, SLC25A36, RAB3B, TUBA1B, PTPN22, ADIPOR1, ST7L, ZNF749, H2BC11,
TLX2, DPYD, SLC9A3, CPOX, ATP2B4, NACA2, CRYBA2, RPAP3, RABGAP1, DLK1, NEK7, SELL, SEMA3A, GLRA1, DDX11, TSEN34, PRKCI, RNGTT, CEACAM21, TBC1D29P, RPS11, ZCCHC24, RPS27L, MID1IP1, ANTXR1,
TDP1, IRGC, STAC, SSX3, SH3TC2, RAD23A, TBCC, CCT2, LARP4, DENND5A, FANCE, KCNC3, SH2B3, F7, SLC13A4, CSTF3, CEP192, CMTR1, PRPH2, METTL13, HLTF, PRIM2, MAG, ACSL4, RXRG,
LRRC2, DAP3, YY1, NUCKS1, SSH1, HOXC8, TRIAP1, RABIF, PPP1R37, PSMA1, DDC, RBM47, AGXT, MTCH1, LCOR, GDI2, INSL3, SCN5A, SLC1A5, KCTD3, PCNX4, TDG, ETNK2, HPSE2, LPAL2,
SOCS2, TIMP3, GPD2, SLC22A7, CDYL, HSP90AB1, PAPPA, ITGB6, UCP1, RTN2, SOCS7, CDK12, HOXB8, GRB2, RNF5, GDF11, HNRNPH3, SRR, STMN1, LRRC40, TP53TG5, ZNF451, POLH, SCAMP2, STEAP1B,
WSB2, TNNT2, FRS3, ATP6V1A, MYH13, ALDH9A1, TSPAN8, ZMYM6, FOXRED2, SARS1, MRPL36, TRIM23, HCRTR1, RNF8, EMC1, COPB1, LAPTM4A, ZDHHC7, MKLN1, PCSK2, MAPRE1, KLHL12, MTHFD2, ADAM19, SNHG14,
GLO1, SLC39A9, SPG21, HMGA2, ARHGAP28, GTF2F2, ASCL1, NSA2, SLC18A3, DBR1, BCHE, POP5, LIMA1, ELAVL1, SUCLG2, TPX2, PURA, FSHB, RNF114, AP1G1, CHRNA1

Decreased expression (324):
NIT1, ACTL8, GPR12, CDH12, ZNF446, MAGI1, MAGEA11, PPP1R3C, AFF2, ADAMTS3, DIXDC1, SLC28A2, KIAA1614, PMM2, DGCR5, NHERF4, HRH3, NCK2, SMO, SPAG11B, RPL13P5, RNF186, TCTN1, RAMP3, GDF9,
DSCR4, PDZK1, CLBA1, ALAS1, SLC26A10P, APBB1, CLASP1, KCNMB1, ADNP2, HCLS1, ZBTB24, DSG2, PTPN18, DCLK2, EXPH5, CFAP74, OPLAH, SCARA3, ACOX3, FAM90A1, KRT17, PDE4C, HPGD, SERPINB5, PERP,
FBXL18, SHANK2, FRY, FMO2, ENTREP1, ELANE, KCNJ4, EZR, NIPBL, RELN, MST1R, REL, CHST10, HYAL2, CFAP44, SRCAP, WBP11, LINC01587, AAK1, MZT2A, SLC9A5, KCNAB3, H2AJ, SEC24B, ERBB4,
TTC21B, KIFC3, RTN1, SIRT7, ZNF271P, FAM168B, TUBB4B, GAREM1, ZNF696, ACTR3B, CEACAM4, ISG20, ANO3, MAN1B1, DNAI4, PAXIP1, OR7C2, UBQLN4, TAFAZZIN, GDPD3, PPP1R12B, PDE1B, AQP7, DIP2A, CFAP46,
B4GALNT1, PDLIM5, ENTR1, NKX2-5, DNAI7, ZKSCAN1, ABCA2, DNAAF1, DNAH6, GALR3, YPEL1, FCGR1A, CCDC71, RGSL1, CFD, KIAA0319L, COASY, YWHAH-AS1, KANK1, MAML3, KCNAB1, ROPN1B, LYZ, SASH1, PKP3,
RHOBTB2, CAMK1D, REPS1, LOC155060, RHPN1-AS1, IRF6, G6PC2, GORASP2, DPP6, RNF185, ZNF500, LRP2BP, TRIP11, ARPP19, ANO2, CIDEC, SCUBE2, CRISP1, TOP2B, ZNF611, MYB, SMPD3, KIF5A, WHRN, SPIN2A,
KCND3, ECHDC3, ARPP21, ALPK1, ARHGAP32, SLC6A12, EBNA1BP2, CSRNP3, TP53I11, CAMP, NRTN, RPA4, MC4R, BCORL1, CTNND2, GRIN2C, TXNL4B, SEPTIN4, RHOF, MYT1L, NUBP2, ZNF7, ADAT1, SNAPC4, ST3GAL5,
MTG1, MT4, ATP8B1, MYH11, B3GALT4, IP6K1, CYP11B2, SMPD2, DZANK1, RAB32, ACTR5, TSN, TPBG, BTBD18, OMD, PRG2, HOXA5, RFPL3, GOLM1, MECP2, MED17, SNTA1, GJA4, TXNL4A, SLC24A3,
CAMKK2, KRT1, PCDHB1, FCER1A, SEMA3E, CA1, GABRB1, GLA, ELF5, PKP1, NUP62CL, NDUFB8, TOGARAM1, ZNF75D, PPL, EBLN2, TAS2R13, SLCO4A1, PRKAR1B, MKS1, TAS2R1, TRANK1, IL33R, B3GNT4, KCNIP2,
NEDD4L, HDHD3, MRPS2, DCAF1, PHYHIP, RTF1, VEGFD, SLC27A2, SLC30A1, TUBB3, RNF216, ORAI2, C1QB, LYZL6, VAMP8, ERCC3, SLC19A1, H2BC13, MCM6, TP63, PRSS21, NCAN, SETBP1, MS4A3, RPL37,
TRIM66, HYOU1, ZBED2, REV1, ITGA10, NEIL1, AKR1C1, NUDC, CHST5, IRX4, SLC38A10, IFNA14, FAM193A, RBFA, SEMA3F, GLB1L, ALDH1L1, INSIG1, EMCN, ELAPOR1, ADH1B, BTBD8, ECE2, CD70, VTCN1,
NAT2, MST1, TSPO, RUNDC3B, RASGRP1, LMO2, BCAP31, HSPG2, CETN2, ARHGEF10L, C1orf35, ARHGDIB, CHI3L1, GJB5, RAB6B, IL5RA, CXADR, MAPK10, DIRAS2, IDS, COL4A6, ROCK2, CXXC1, JAG2, GSTP1,
SLC67A2, NCAPD2, PAK6, DENND6B, GABRD, GPR6, DCAF10, DEF8, ESRP2, EDDM3A, APOC1, SRGN, A2M, ADCY6, CADPS2, FMOD, MAGI2, CLXN, COBL, NCF4, CCZ1B, LRP2, PPP2R2D, ADGRG6

Gene list: BRD-K53936012
